Stavudine-1400 mg/kg in Water-Rat-Liver-1d
Rattus norvegicus, Enrichr library DrugMatrix

Set type: genes differentially expressed in rat or human cells and tissues after a compound
Resource: https://ntp.niehs.nih.gov/drugmatrix/

Up-regulated or higher (302):
Uso1, Slc16a1, Tmem223, Ostf1, UGT1A6, Ccl2, Ephx2, Kansl2, Dohh, Rpl23, Mgmt, Itpa, Hikeshi, Dnaja2, Mrpl17, Mrpl32, Wdr12, Psmb3, Kgd4, Col4a1, Adprs, Enc1, Cox7a2l, Rexo2, Hspb8,
Tagln2, Fth1, Ppp1ca, Taldo1, Ipo7, Tcp1, Vdac2, Srsf11, Rpl12, Mrpl53, Txn1, Pgam1, Rps17, Tent2, Kifc1, Rps15, Timm13, Dus1l, Nedd8, Ntmt1, Tubb4b, Nqo1, Haao, Atp6v1c1, Dram2,
Atp5mc1, Fcf1, Prelid1, Capg, Hprt1, RT1-Da, Babam2, Anxa1, Pef1, Pts, Usp3, Cd63, Psmd12, Rpl6, Sae1, Irf7, Gpnmb, Ppa1, Rps6, Eif5, Psmb7, Flna, Psmb9, Prdx1, Puf60,
Btf3, Pnpt1, Tpm4, Eif3g, S100a4, Gadd45a, Rpl10a, Mbd3, Tacr1, Cdk1, Polr1h, Selenof, Vps36, Sdhb, Uqcc2, Psmb10, Gsta2, Rpl32, Exosc4, Ccdc12, Tmem256, Cdkn1a, Tes, Cstb, Rpl29,
Tmem50a, Cxcl10, Mrps12, Akr1a1, Clns1a, Ran, Psme2, Psmc2, Grpel1, Pgk1, Fcgr3a, Sod2, Tgm2, Psma5, RGD1563521, Npm1, Usp5, Rnf114, Adh1c, Sptbn1, Psmb4, Slc22a7, Snrnp27, Cnp, Rack1,
Gda, Rab11a, Rpl39, Yrdc, Atg101, Sumo3, Stat2, Khk, Myh9, Tpt1, Phlda3, Hmga2, Vps29, Rbbp7, Wdr83os, Nlgn2, Rhoc, Sf3b2, Ube2l6, Copb2, Tuba1b, Irf9, Acta2, Psmd13, Serpina10,
Tyrobp, Rnf217, Naxe, Trir, Tmed7, Lgals3bp, Ddx1, C1qbp, Eif4a1, Gmfg, Ola1, Rps19, Usp18, Sec11a, Hspe1, Mrpl28, Pck1, Polr2g, Nae1, Ccl6, Mat2b, Hck, C4bpa, Pdcd6ip, Itm2c,
Bud23, Mrpl16, Rps8, Gdi2, Lcn2, Ugdh, Apoa1, Calm2, Fbln2, Cd74, Sub1, Vim, Oas1k, Fkbp1a, Mdh2, Dctpp1, Rpl35a, Lsm5, Rps10, Rraga, Ywhah, Etf1, Clpp, Cops4, Psma1,
Rps20, Dnpep, Popdc2, Ppie, Tubb5, Sft2d1, Plrg1, Dnajc15, Mrps33, Ephx1, Orm1, Spc24, Slc25a3, Lamtor1, Ccng1, Cox5a, Mrpl9, Hp, Nherf1, Cfl1, Serpina3n, Cdh1, Akr7a3, Psmd3, RGD1561181,
Rnps1, Hmgn1, Stat3, Rps5, Hspa8, Plac8, Psmc4, Eif2s2, C18h18orf32, Cotl1, Eef1b2, Glrx3, Prodh2, Timm10, Prps1, Phb2, Tbca, Hnrnpm, Gc, Bloc1s2, Fbl, Pfdn1, Prdx2, Bsg, Pfdn5,
Hmox1, Sec22b, Cavin3, Rps3a, Ndufa5, Odc1, Tmem14c, Cxcl1, Sdcbp, Atp5mc2, Lgals3, Ugt2b7, Mcrip2, Nfe2l2, Immt, Adss2, Tnfrsf12a, Farsb, Psme1, Ppp1cb, Psma6, Nap1l4, Lyz2, Cisd3, Actl6a,
Psma4, Lyar, Rps11, Afg3l2, Nsun2, Ptgr1, Rpl21, Pnp, Rheb, Bzw1, Cox18, Rbis, Hspa5, Ldha, Eif2s1, Ugt2b15, Gtf2h2, Ndufb8, Fam98a, Rpsa, Banf1, Gars1, Cd53, Tpd52l2, Abcf1,
Gstp1, Spp1

Down-regulated or lower (298):
Aadat, Abat, Abcb11, Abcc6, Abhd14b, Abhd8, Abi1, Acadl, Acadm, Acads, Acat1, Acly, Acox1, Acsl1, Acss2, Adhfe1, Adi1, Adipor2, Adtrp, Auh, Agt, Akap4, Akr1c14, Aldh3a2, Aldh6a1,
Amacr, Ang, Ankrd13c, Apcs, Apoa2, Apoa5, Apoc1, Apoe, Apoo, As3mt, Asgr1, Asgr2, Asic3, Atp5f1a, Atp5f1c, Atp5mf, Avpr1a, Azgp1, Baat, Bckdhb, Bri3, C1h11orf58, C2, C3, C4bpb,
Ca3, Ca5a, Cbs, Ccs, Cd14, Cdc50a, Cdo1, Cela1, Ces1c, CES5, Cfi, Chpt1, Cideb, Cisd1, Clp1, Clpx, Comt, Cp, Cpb2, Cpn1, Creg1, Crot, Csad, Cth, Ctsc,
Cxcl12, Cxxc5, Cyb5a, Cyp1a2, Cyp2a2, Cyp2c11, Cyp2c6, Cyp2e1, Cyp3a18, Cyp3a23-3a1, Cyp4f6, Cyp51, Cyp7a1, Dcxr, Ddc, Decr1, Dgat2, Dhtkd1, Dio1, Dmgdh, Dpys, Ebp, Ebpl, Echdc2, Echs1,
Egfr, Ehhadh, Ei24, Eif3h, Enpp2, Etfb, Ethe1, F10, Fabp1, Fabp7, Fads1, Fads2, Fah, Fahd2a, Fasn, Fbp1, Fbxo9, Fbxw5, Fcgrt, Fetub, Fmo1, Fmo3, Ftcd, G0s2, G6pc1,
Gabarap, Gamt, Gbe1, Gckr, Ghdc, Gjb1, Gk, Glul, Glyatl2, Gnmt, Gpha2, Gstm1, Gsta3, Gstt3, Hacl1, Hadh, Hao2, Hibadh, Hrg, Hsbp1, Hsd17b2, HSD3B, Hsd3b7, Ibsp, Icam1, Idi1,
Insig2, Isca2, Itih3, Itih4, Ivd, Kank1, Katnbl1, Kcna2, Klkb1, Kmo, Kynu, Lage3, Lamp2, Lamtor2, Lcat, Ldhal1, Lhpp, Lipc, Lman1, Macrod1, Manf, Maob, Map2k5, Mbl1, Mgat4b,
Mgst1, Mpnd, Mrps5, Mst1, Mtarc1, Mtch2, Mxd4, Naxd, Ndfip1, Ndufa3, Ndufb11, Ndufb5, Ndufb7, Nfatc4, Nfib, Nit2, Nme3, Nnt, Npc2, Nrbp2, Nrep, Nsdhl, Nt5e, Nupr1, Oaf,
Otc, Pabir1, Pacc1, Pah, Papss2, Pccb, Pdia3, Pdia5, Pemt, Perp, Pgap6, Pgcka1, Pigr, Plau, Plbd2, Plg, Plpp3, Pon1, Pon2, Ppp1r3c, Prdx4, Proc, Prodh1, Prph, Pxmp2,
Rab5if, Rarres2, Rbm8a, Rbp1, Rcbtb2, Reep6, Reln, Retsat, RGD1564906, RGD1565157, RGD1565889, Rida, Rnase4, Rnf130, Rnls, Rpl18, Rrp7a, Sc5d, Scp2, Sdc2, Sdf4, Sec11c, Secisbp2l, Selenop, Serpina11,
Serpina3c, Serpina3m, Serpind1, Serpini2, Slc10a1, Slc25a30, Slc27a2, Slc37a4, Slco2b1, Smim14, Sod1, Sparc, Spp2, Srd5a1, Ssna1, St3gal6, Stac3, Stard10, Stt3b, SULT1C1, Sult1e1, Sult2a1, Tln2, Tm4sf4, Tmbim6,
Tmem150a, Tmem176a, Tmem205, Tram1, Tsc22d1, Tspan12, Tst, Ttn, Ugp2, Upb1, Uqcrc2, Uqcrh, Vamp4, Vegfa, Vkorc1, Vps51, Vtn, Wbp1l, Wfdc2, Xylb, Zfp36l1, Zfyve21
